Organism: Homo sapiens
Source: Enrichr library LINCS L1000 Chem Pert
Set type: genes differentially expressed after treatment with a drug or compound
Resource: https://clue.io/

Up-regulated or higher (193):
YPEL5, BCL6, FCGBP, LMOD1, UCP2, SCGB1D2, CES2, CRABP2, POLI, ERBB2, TNNC1, TNNT1, TMEM135, MN1, NMRK1, VTCN1, QPRT, GOLGA8H, AQP1, MXI1, TM7SF2, NFIL3, AUH, PBXIP1, TPP1,
KIZ, ERBB4, NUPR1, CCDC92, AHNAK2, SOX2, MXRA5, GPNMB, LAMB2, JUN, CPQ, FEZ1, LMBRD1, NEAT1, JUP, PLPP1, CBLB, H1-2, CAPN1, MUC1, TGFBR3, CFB, THBS2, SCNN1A, ADIRF,
ROGDI, SCGB2A2, SCGB2A1, SERF2, STON1, BBS1, TNFSF10, TRIM2, DDR1, SPATA20, FBLN2, NRCAM, RHOBTB1, TRIM22, TOX3, LAMP2, HLA-DRA, SH3BGRL, PDGFD, HCFC1R1, PYCARD, DKK3, SSPN, RSRP1, MAGI2,
PLAAT4, EFNA1, SPP1, EFEMP2, NFKBIA, ADCY9, SULT1A1, MAF, SAT1, CITED2, RUNX1T1, PRUNE2, TYROBP, OSBPL9, C1R, ORAI3, BTG2, FAM107A, KRT19, MFAP3L, MATN2, FILIP1L, TMEM59, PBX1, ACTG2,
ISYNA1, LIMK2, CCN3, TMT1A, SCPEP1, DNAJB2, CRYAB, GSN, ATP1B1, IDH1, ST6GALNAC2, CFLAR, TUBB2B, ERBB3, MYL9, NCAM1, EPHX1, VAV3, COL11A1, GPM6B, COL1A2, IFITM1, NOL3, OPTN, PRDX2,
VAMP1, EGFL6, SCRG1, SELENOP, HOOK2, WFDC1, SULF1, PIK3R1, SULT1A2, H2BC12, RASSF2, ANXA4, TSPAN31, ACKR3, IRF9, C1QB, WSB1, TTC39A, RETREG1, C1RL, ASPN, HLA-E, OLFM4, OSR2, MTSS1,
ISG15, H2AC6, PDGFC, KLHL24, PDZRN3, SPTSSA, PTN, IFI6, CTSA, CCNG2, METRN, SPG11, SERPINF1, HLA-DPA1, CD74, FOXO4, HLA-DRB1, FXYD3, STK38, H2BC5, SLC6A8, TSPAN7, BST2, IGFBP5, GSTA4,
ATP1A2, GPRC5B, MVP, APOD, GPC4, SH3YL1, SOX4, ATF3, KRT15, GJA1, DCN, MEF2C, MAGED2, ANGPTL2, OBSL1, ITM2C, HBP1, TAGLN

Down-regulated or lower (176):
PBK, TACC3, PHLDA2, PGC, RRS1, CENPN, TLR4, LMNB2, GTSE1, HJURP, EIF4E, AMD1, ITGB5, MCM5, PHLDA1, CSGALNACT1, CENPU, CD24, UBE2S, RAD51AP1, ETV1, HBEGF, COL4A2, NEIL3, ODC1,
ASPH, DKK1, BIRC5, UCK2, EFHD2, YKT6, TIPIN, GINS2, PMAIP1, DBF4, CEP55, CDC20, TOP2A, CDC45, CDC6, CCNB1, SRSF3, MYBL2, LRRC59, GAL, ALDH1A3, AURKA, EPHA2, NT5E, ENO1,
EXO1, FABP5, PFKP, PLK1, NOLC1, NME1, CENPE, RFC3, MALL, MAD2L1, CDCA3, MCM2, SPRY4, PLAUR, DUSP6, ANP32E, SNRPB, MTHFD2, CEMIP2, APOBEC3B, RGS4, MYBL1, SRM, UAP1, MCM3,
SPRY2, MCM4, DCBLD2, SLC20A1, ENC1, LIF, CCNA2, TMPO, PPARG, HMGA2, NCAPG, CXCL1, PNP, MGLL, GPRC5A, DLGAP5, HMGA1, NEK2, CENPF, CENPA, HSP90AA1, TCL1A, IGFBP3, NETO2, TTK,
SPTAN1, DUSP4, KIF18B, CDK1, RRM2, NRGN, FOSL1, TNFRSF12A, PDSS1, SRSF7, ACOT7, FCN1, HMGB2, MCM10, CKS2, SEH1L, CCND1, CDC25A, KRT18, ASF1B, CKS1B, STK17A, STX1A, GTPBP4, RAD51,
VRK1, FEN1, NET1, SHCBP1, TPX2, RFC2, IGHM, BRCA1, NOP16, KIF23, MRTO4, UPP1, TRBC1, CHORDC1, ECT2, CIT, BOP1, EREG, EZH2, ZWINT, MCM7, ETV4, POLE2, ATAD2, IER3,
POLR1G, DNAJC9, AURKB, LIG1, HSPH1, TFAM, KIF14, MKI67, CDCA4, MELK, TYMS, EIF4EBP1, HSPA8, DTL, NPY, TM4SF1, ASPM, TRIP13, PAICS, SMC4, FOXM1, SMAGP, CDKN3, ITGA6, RACGAP1,
UBE2C

Gene set: LJP005 A375 24H-trametinib-3.33
